LJP007 A375 24H-BS-181-10
Homo sapiens, Enrichr library LINCS L1000 Chem Pert

Set type: genes differentially expressed after treatment with a drug or compound
Resource: https://clue.io/

Up-regulated or higher (71):
- SLC25A4 (solute carrier family 25 member 4)
- PRUNE2 (prune homolog 2 with BCH domain)
- EIF5A (eukaryotic translation initiation factor 5A)
- PTP4A1 (protein tyrosine phosphatase 4A1)
- PPP1R3C (protein phosphatase 1 regulatory subunit 3C)
- ECM1 (extracellular matrix protein 1)
- HMOX1 (heme oxygenase 1)
- MEF2C (myocyte enhancer factor 2C)
- NR4A2 (nuclear receptor subfamily 4 group A member 2)
- FN1 (fibronectin 1)
- H2BC12L (H2B clustered histone 12 like)
- ALDOC (aldolase, fructose-bisphosphate C)
- SFTPA2 (surfactant protein A2)
- PDLIM4 (PDZ and LIM domain 4)
- DUSP4 (dual specificity phosphatase 4)
- TPP1 (tripeptidyl peptidase 1)
- LMO3 (LIM domain only 3)
- CEMIP2 (cell migration inducing hyaluronidase 2)
- PLIN2 (perilipin 2)
- H2BC12 (H2B clustered histone 12)
- DCLK1 (doublecortin like kinase 1)
- HOPX (HOP homeobox)
- C6orf62 (chromosome 6 open reading frame 62)
- SCARB1 (scavenger receptor class B member 1)
- LXN (latexin)
- SLC16A6 (solute carrier family 16 member 6)
- AVPI1 (arginine vasopressin induced 1)
- VAT1 (vesicle amine transport 1)
- CTSL (cathepsin L)
- PEBP1 (phosphatidylethanolamine binding protein 1)
- LDOC1 (LDOC1 regulator of NFKB signaling)
- TMEM45A (transmembrane protein 45A)
- HTATIP2 (HIV-1 Tat interactive protein 2)
- AHNAK2 (AHNAK nucleoprotein 2)
- HSD17B6 (hydroxysteroid 17-beta dehydrogenase 6)
- CD55 (CD55 molecule (Cromer blood group))
- PTPRO (protein tyrosine phosphatase receptor type O)
- PLN (phospholamban)
- MOCOS (molybdenum cofactor sulfurase)
- HMGCS1 (3-hydroxy-3-methylglutaryl-CoA synthase 1)
- QDPR (quinoid dihydropteridine reductase)
- GPNMB (glycoprotein nmb)
- LIMCH1 (LIM and calponin homology domains 1)
- TPD52L1 (TPD52 like 1)
- RNF128 (ring finger protein 128)
- ETS2 (ETS proto-oncogene 2, transcription factor)
- NT5E (5'-nucleotidase ecto)
- TSPAN7 (tetraspanin 7)
- RHOV (ras homolog family member V)
- BZW2 (basic leucine zipper and W2 domains 2)
- ASS1 (argininosuccinate synthase 1)
- H2BC5 (H2B clustered histone 5)
- NNMT (nicotinamide N-methyltransferase)
- SNAP25 (synaptosome associated protein 25)
- PPIC (peptidylprolyl isomerase C)
- DEPTOR (DEP domain containing MTOR interacting protein)
- SLPI (secretory leukocyte peptidase inhibitor)
- SHC1 (SHC adaptor protein 1)
- NUPR1 (nuclear protein 1, transcriptional regulator)
- NEFL (neurofilament light chain)
- GAB2 (GRB2 associated binding protein 2)
- ADIRF (adipogenesis regulatory factor)
- WDR7 (WD repeat domain 7)
- SLC67A1 (solute carrier family 67 member 1)
- IDH1 (isocitrate dehydrogenase (NADP(+)) 1)
- MSMO1 (methylsterol monooxygenase 1)
- MVP (major vault protein)
- GPR137B (G protein-coupled receptor 137B)
- CSRP1 (cysteine and glycine rich protein 1)
- NRIP1 (nuclear receptor interacting protein 1)
- RND3 (Rho family GTPase 3)

Down-regulated or lower (54):
- ANXA3 (annexin A3)
- BACE2 (beta-secretase 2)
- BIRC5 (baculoviral IAP repeat containing 5)
- CBX1 (chromobox 1)
- CCNB1 (cyclin B1)
- CD69 (CD69 molecule)
- CD9 (CD9 molecule)
- CDKN3 (cyclin dependent kinase inhibitor 3)
- CENPA (centromere protein A)
- CEP55 (centrosomal protein 55)
- COL5A1 (collagen type V alpha 1 chain)
- COL6A1 (collagen type VI alpha 1 chain)
- COPS7A (COP9 signalosome subunit 7A)
- CRISP3 (cysteine rich secretory protein 3)
- DBF4 (DBF4-CDC7 kinase regulatory subunit)
- DLGAP5 (DLG associated protein 5)
- DMAC2L (distal membrane arm assembly component 2 like)
- DMTF1 (cyclin D binding myb like transcription factor 1)
- DNAJB1 (DnaJ heat shock protein family (Hsp40) member B1)
- EFEMP1 (EGF-like fibulin extracellular matrix protein 1)
- EPB41L2 (erythrocyte membrane protein band 4.1 like 2)
- FBLN1 (fibulin 1)
- FCN1 (ficolin 1)
- GINS2 (GINS complex subunit 2)
- GLUL (glutamate-ammonia ligase)
- H2AZ2 (H2A.Z variant histone 2)
- ITGA6 (integrin subunit alpha 6)
- JPT2 (Jupiter microtubule associated homolog 2)
- KCTD12 (potassium channel tetramerization domain containing 12)
- KIF20A (kinesin family member 20A)
- KRT19 (keratin 19)
- LGR5 (leucine rich repeat containing G protein-coupled receptor 5)
- MARCKS (myristoylated alanine rich protein kinase C substrate)
- MCM7 (minichromosome maintenance complex component 7)
- MKI67 (marker of proliferation Ki-67)
- MYBL1 (MYB proto-oncogene like 1)
- MYBL2 (MYB proto-oncogene like 2)
- NEK2 (NIMA related kinase 2)
- PBK (PDZ binding kinase)
- PLOD2 (procollagen-lysine,2-oxoglutarate 5-dioxygenase 2)
- PXDN (peroxidasin)
- RACGAP1 (Rac GTPase activating protein 1)
- SDC2 (syndecan 2)
- SORL1 (sortilin related receptor 1)
- SPDL1 (spindle apparatus coiled-coil protein 1)
- STMN1 (stathmin 1)
- TFF3 (trefoil factor 3)
- TMEM106C (transmembrane protein 106C)
- TOP2A (DNA topoisomerase II alpha)
- TPX2 (TPX2 microtubule nucleation factor)
- TUSC3 (tumor suppressor candidate 3)
- VGLL4 (vestigial like family member 4)
- VOPP1 (VOPP1 WW domain binding protein)
- ZBTB18 (zinc finger and BTB domain containing 18)
